Organism: Homo sapiens
Source: Harmonizome dataset LINCS L1000 CMAP Signatures of Differentially Expressed Genes for Small Molecules
Set type: small molecule perturbation
Association: gene-small molecule associations by differential expression of gene following small molecule perturbation
Measurement: gene expression by L1000 assay

Increased expression (40):
LRP2, ERBB2, MAGEA6, NDRG1, FHL1, ADI1, GSTP1, MAN1C1, EXOSC4, CHPT1, ADM, MAGEA3, SLC7A8, RGS2, SGK1, GSTM3, MAGEA12, IGKV4-1, MAP7, IGL, HSPA1A, CDKN1A, CDKN1C, ALDOC, APLP2,
IFI30, HOXB6, 1060P11.3, CTSB, NQO1, PDLIM5, MAF, G6PD, BST2, LTF, HERPUD1, SERPINE1, QPRT, STC2, PLAAT4

Decreased expression (26):
BCAT1 IKZF1 OLFM4 ROBO1 ADIRF ESR1 KRT23 SCNN1A TGFBI TPBG OLFM1 YWHAB PXDN SPDEF CAST FCER1A CCNF TOP2A THBS4 MMP10 COPS7A KRAS CAP2 NLGN4X SLC6A14
SNX7

Gene list: BRD-K68873215_-666_A375_6.0_h_10.0_um
